Gene list: BRD-K13566078_BMS-345541_HME1_3_h_1.11_um
Species: Homo sapiens
Database: Harmonizome dataset LINCS L1000 CMAP Signatures of Differentially Expressed Genes for Small Molecules
Set type: small molecule perturbation
Association: gene-small molecule associations by differential expression of gene following small molecule perturbation
Measurement: gene expression by L1000 assay

Increased expression (42):
CPB1, ALDH3A2, 1060P11.3, NUP58, PEG10, SFTPB, SLC19A2, WASF1, HNRNPD, SERPINA3, IRX5, LAPTM4B, C7, NHERF1, GSTA1, RSRC2, AKR1C1, PIK3R1, CTSH, SFTPC, NRIP1, BHLHE40, SOX4, TFPI2, PGC,
CMTM6, NFIL3, FLRT3, RGCC, FASTKD5, MYO1B, OXCT1, PLEKHF2, CXCL9, OAT, IL1RAP, HAMP, B3GNT2, CRLF1, UGCG, CYP4B1, PFN2

Decreased expression (60):
- ABCA1 (ATP binding cassette subfamily A member 1)
- AMIGO2 (adhesion molecule with Ig like domain 2)
- ASS1 (argininosuccinate synthase 1)
- BHLHE41 (basic helix-loop-helix family member e41)
- C2CD2 (C2 calcium dependent domain containing 2)
- C6orf62 (chromosome 6 open reading frame 62)
- CA12 (carbonic anhydrase 12)
- CCNF (cyclin F)
- CD24 (CD24 molecule)
- CD58 (CD58 molecule)
- COL9A2 (collagen type IX alpha 2 chain)
- CRISP3 (cysteine rich secretory protein 3)
- CX3CR1 (C-X3-C motif chemokine receptor 1)
- DDX3Y (DEAD-box helicase 3 Y-linked)
- EGFR (epidermal growth factor receptor)
- EIF1AY (eukaryotic translation initiation factor 1A Y-linked)
- EPHA3 (EPH receptor A3)
- FEZ1 (fasciculation and elongation protein zeta 1)
- FZD7 (frizzled class receptor 7)
- HMGA2 (high mobility group AT-hook 2)
- ICAM1 (intercellular adhesion molecule 1)
- IL1B (interleukin 1 beta)
- KCTD5 (potassium channel tetramerization domain containing 5)
- KDM5D (lysine demethylase 5D)
- KRT7 (keratin 7)
- LTBP1 (latent transforming growth factor beta binding protein 1)
- MAP3K5 (mitogen-activated protein kinase kinase kinase 5)
- MARCKS (myristoylated alanine rich protein kinase C substrate)
- MBNL2 (muscleblind like splicing regulator 2)
- MICAL2 (microtubule associated monooxygenase, calponin and LIM domain containing 2)
- MXRA7 (matrix remodeling associated 7)
- NGRN (neugrin, neurite outgrowth associated)
- NT5E (5'-nucleotidase ecto)
- NTRK2 (neurotrophic receptor tyrosine kinase 2)
- NUP62 (nucleoporin 62)
- PAPSS2 (3'-phosphoadenosine 5'-phosphosulfate synthase 2)
- PERP (p53 apoptosis effector related to PMP22)
- PHLDA2 (pleckstrin homology like domain family A member 2)
- PIP (prolactin induced protein)
- PLAU (plasminogen activator, urokinase)
- PPP2R3C (protein phosphatase 2 regulatory subunit B''gamma)
- PRKCA (protein kinase C alpha)
- RELB (RELB proto-oncogene, NF-kB subunit)
- RPS4Y1 (ribosomal protein S4 Y-linked 1)
- SCGB2A2 (secretoglobin family 2A member 2)
- SEC22B (SEC22 homolog B, vesicle trafficking protein)
- SLC16A3 (solute carrier family 16 member 3)
- SNAP25 (synaptosome associated protein 25)
- SPP1 (secreted phosphoprotein 1)
- SQSTM1 (sequestosome 1)
- STC1 (stanniocalcin 1)
- STK10 (serine/threonine kinase 10)
- SUV39H1 (SUV39H1 histone lysine methyltransferase)
- TCFL5 (transcription factor like 5)
- TGFBI (transforming growth factor beta induced)
- TIMM9 (translocase of inner mitochondrial membrane 9)
- TLR4 (toll like receptor 4)
- TNS3 (tensin 3)
- TRAPPC3 (trafficking protein particle complex subunit 3)
- ZMIZ1 (zinc finger MIZ-type containing 1)
